Organism: Homo sapiens
Source: Enrichr library Diabetes Perturbations GEO 2022
Set type: genes differentially expressed in disease samples or models against controls
Resource: https://appyters.maayanlab.cloud/#/Gene_Expression_T2D_Signatures

Down-regulated or lower (224):
ADA ADAMTS1 ADAMTS14 ADAMTS3 ADCYAP1R1 ADRA2B AFF3 AKAP12 ALX1 AMH ANKRD34B ANO3 APOE ARAP2 ARHGAP9 ARK2C B3GNT3 BAALC BATF3 BEND4 BHLHE22 BPIFA1 C1QA C1QL3 C7
CADPS2 CALD1 CAP2 CAPN9 CCDC3 CCNO CD163L1 CDO1 CHRNA1 CHST11 CHSY3 CILP2 CLVS1 CNR1 COBL COL21A1 COL25A1 COL26A1 COL2A1 CPXM1 CRABP1 CRH CSGALNACT1 CTHRC1 CXCR4
CYP2C8 DCC DDO DRD1 DRP2 DTX4 EGFR ENPEP EPHA6 EPHA7 ERMN ESRRG FABP1 FAM171A1 FAM43B FAT3 FBN3 FXYD5 FZD2 GABBR2 GABRB1 GABRG1 GAL GALK1 GALNT8
GALNTL6 GCG GFRA1 GFY GIPC3 GJC1 GLI3 GLUD2 GNAT3 GP1BB GPC4 GRB10 GREM2 HAND2 HEG1 HES4 HK2 HLA-B HMGCS2 ICOSLG IFITM1 IGSF21 IL4R IL9R IRX1
ISL2 JPH3 KCND3 KIT KLRC2 KLRG2 L3MBTL4 LAMA3 LPAR1 LPAR2 LPL LTK LYPD6B MAP3K8 MCIDAS MUC13 MUC3A MYO18B MYRIP NAP1L2 NBL1 NDST4 NFATC2 NMU NPB
NPC1L1 NPFFR2 NPIPA8 NRN1 NXPH1 OLFML3 OSBPL1A OSBPL5 OXR1 PAX4 PBX4 PDE10A PDK4 PFKFB3 PHGR1 PITX1 PITX2 POU4F1 PPARGC1A PPP1R17 PPP1R1B PRDM13 PRDM5 PREX1 PRIMA1
PROM1 PRRT1 PTGER4 PTGFRN PTPRO RAB38 RBM24 RBP7 RIMS1 RIMS4 ROPN1B RPRML RTN4RL2 RUNX3 S100A16 SALL3 SALL4 SCN5A SEMA5B SH3BGRL SIX2 SLC16A14 SLC27A6 SLC2A10 SLC35F1
SLC38A1 SLC43A1 SLC43A3 SLC44A5 SLC6A15 SLC7A3 SLITRK1 SLITRK3 SNTB1 SP5 SPOCK1 SPRY2 SRRM4 STEAP2 STYK1 SUGCT SUSD5 SYT1 SYTL4 TBC1D3K TBC1D3L TBX2 TBX20 TERT THSD7B
THUMPD2 TMBIM1 TMEM132E TMEM200C TMEM265 TPBG TRIM47 TRPM5 TRPS1 TSLP TSPAN8 TUBB4A TWIST1 UBE2E2 UBE2L6 UCN3 VIM VWDE WFDC2 WNT10B YBX3 YPEL4 ZIC1 ZIC4

Gene list: GSE155482 EndoC-bH1vs-ECN90-Cells Hs Islet
Study: GSE155482
